Organism: Mus musculus (genes given as human orthologs)
Source: ChEA3 benchmark signatures
Content: genes that go up after a single transcription factor is knocked out, knocked down or overexpressed (GEO study)

Genes (255):
ST3GAL4, RPL28, XPNPEP2, RPS11, ACTN4, NARS1, EGLN3, PARP12, SKP1, GMDS, PRDX1, SMIM15, TXNIP, IQGAP2, LAPTM4B, SQSTM1, ACTA1, CDKN2B, RPS29, RPL7A, ACTG1, CLCA3P, RFK, CALM1, MT1A,
CEACAM20, ASPA, FBP1, SLC13A1, CASP1, MYL12B, NDFIP1, CUBN, GHITM, DEFA4, CAP1, TUBA4A, GSDMC, IDO1, RPLP2, TM4SF20, OXCT1, RNASE4, GSDME, RPS5, TMSB10, MPTX1, FDPS, NUDT4, DGKA,
SLC40A1, RPL13A, CAPNS1, CLDN7, APP, SLC3A1, SNRPD2, CFL1, HCK, INSIG2, RPL34, RPL22, NCKAP1, SLC30A1, SLC51A, MYL6, EEIG1, NTS, MUC2, TMIGD1, ISX, H1-2, RPS27L, CTNNB1, SLC7A9,
PLS1, RPL8, ATP8B1, PPP1R14D, RPL23A, MANF, PPIA, ARF6, ATP5PO, FABP6, DPEP1, GOLM1, TMSB4X, ANXA4, CLDN2, SLC51B, CAPZA1, UBC, GNG12, ELOVL1, NPTN, MRFAP1, STK17B, CASP8, SUOX,
TSPAN1, TALDO1, RPL32, RBM45, SLC26A2, ARPC3, PLA2G4C, SLC1A1, LPCAT3, FAM3D, SLC10A2, RPS10, SLC52A3, PMP22, KRT19, NOCT, PPP1CA, CYCS, CD9, RPL7, ACTR3, RPS24, PDZK1, RHOB, CANX,
RPS7, EIF1, CTTN, GDPD1, UPP1, SDCBP2, RPL10, GZMB, NAALADL1, GNB2, RPL10A, IDI1, SLC39A4, MYL12A, PNP, CEACAM1, CD55, CLDN3, MSMO1, RPS25, RPL14, SLC25A4, HNF4A, RPL19, NOSTRIN,
KLK1, GNAI3, MLF2, ME1, NIPAL1, MGAT4C, SLC28A2, FAM3B, TAX1BP3, RPL27, HMGCS1, EPCAM, DYNLL1, HSP90AB1, AZIN1, RPS26, CDKN1A, CYBA, REG4, KRT18, RAC1, UBA52, SPINT2, PRSS23, SGK1,
GPX2, SPINK4, S100G, H2BC4, SLC25A24, PAPSS1, ITPRID2, S100A6, KRT7, DNPEP, EZR, GCLC, AGPAT2, KRT8, PHGR1, SLC25A20, GUCA2A, CD74, SEPTIN5, TRIM15, NACA, HSPA1B, YWHAZ, SLC44A4, REG3G,
MEP1A, SLC5A8, ASAH1, SEM1, NR1H4, RPS20, HSPA1A, QDPR, MGST1, POF1B, EIF3F, MUC3A, SLC34A2, ABCG2, MT2A, RPS2, CHMP2B, RPL36, BCL2L15, CHMP4B, AGR2, TMEM117, PRR13, CAPZB, HSD17B2,
PERP, SCIN, H2BC13, ABHD3, TSPAN3, SDC1, PNLIPRP2, TMEM45B, CD24, PGLYRP1, CDH1, ITLN1, SAT1, PFN1, RPS23, GSR, LGALS3, RPS19, ETHE1, S100A10, CSNK1A1, SQLE, ECH1, TM4SF4, EFHD2,
VNN1, LGALS9, RPL6, WDR1, TSPAN8

Experiment: GATA4 KO MOUSE GSE11194 CREEDSID GENE 510 UP
